Organism: Homo sapiens
Source: Harmonizome dataset LINCS L1000 CMAP CRISPR Knockout Consensus Signatures
Set type: gene perturbation
Association: gene-gene associations by differential expression of gene A following perturbation of gene B
Measurement: gene expression by L1000 assay

Increased expression (250):
PCP4, ZBTB18, TIMM22, GNA11, POLG2, AKR7A3, AKR7A2, NAV2, TGM2, DACH1, SIRT3, DDAH1, EPHB2, DEGS1, SCD, LSS, USP48, MMP12, LAMB1, CXCL9, REG1A, FASN, CTSZ, OLFM4, CHST2,
SLCO1B3, SMAD7, SQLE, MMP1, ADGRF5, DVL1, PTP4A2, PRKAR2B, NACC2, ARID1A, PNMA1, REPIN1, MARCKSL1, ABCA2, G0S2, CCND1, GNG11, TBL1X, LIMCH1, ADAM9, CTBP2, NSMF, TRIB2, TNS3, RERE,
CIT, CHKB, EML3, ALDH4A1, PTCH1, LRFN4, FAM13A, SLIT2, PEG10, LAMA5, CLGN, GPATCH8, SPATA20, KIF14, CALD1, WWC3, LGR4, LTBP2, TOX3, NR2F1, AGR2, RAD21, MET, CXCL13, EFHD2,
ACSL1, LOXL2, ALDH2, RAPSN, SH3BP4, EPCAM, LGR5, BBS1, SRGN, SCRIB, ARHGAP29, SPRY2, FSTL1, DNMT1, MACROD1, ABHD2, CTSH, PHACTR2, CRLF1, COL18A1, PKN1, GRB10, TSPAN4, PLA1A, CBX6,
TNFRSF14, TGFB1I1, SEC23A, DPY19L1, ATP6V0E2, ELN, MID1, ENPP2, SAC3D1, ASPH, IGFBP5, SMAD6, TGFBI, CBX1, KIF5B, PCCA, ARHGAP33, SPOCK1, ZFP36L1, KPNB1, CCDC85B, CALB1, MPHOSPH9, PDE10A, SMC4,
CDC42EP3, OTUD3, SMS, IGFBP4, NSD2, FBN2, POLR2L, REG3A, COL4A2, GOLIM4, GOLGA8A, ATP13A3, NEO1, SMARCA4, NAA40, VARS1, NXN, HNRNPM, RUBCN, BAG3, FBXW2, PENK, HOOK2, ANP32E, HNRNPR,
MGAT4B, PLCB3, DGKZ, SUCLG2, KANK2, TYMS, TNK2, SSH1, PITPNC1, NADK, PLAAT3, INPP5A, SMTN, VEGFB, HMGB3, ABCC10, SP2, PAXIP1, NUP210, NMU, MYO5C, BRD4, ACACA, BLTP1, ZMIZ1,
FOXF1, CHKA, INSIG1, ENOPH1, BASP1, TFPI2, EXPH5, TIMP3, LEPR, CDC7, GALNT10, CUX1, SMARCC2, PRKAR1A, KCNN2, TMEM184B, TARDBP, RNF43, SPON2, LRP5, ENG, PCDH9, PGGHG, TOM1L1, SC5D,
CPSF1, PLXNA1, MLPH, ALDH3A2, IGHMBP2, ZCCHC24, CCNL2, MDC1, KLF13, AUTS2, ADARB1, RASA4, REG1B, FZD2, NEAT1, CCNG2, MTCL1, FAM149A, DGS2, LRP8, NIPSNAP2, CLDN4, EHMT2, BTBD2, ITPK1,
MECP2, CYFIP2, LPCAT1, SMYD3, PLOD2, CMTM6, LSM5, MRPL12, ZMIZ2, DBF4, FAM117A, NELL1, CYP51A1, MAP3K5, ATP5F1D, SORD, CHST12, PTPRD, LAMP5, RBL2, TIMELESS, HNRNPA2B1, CDC42BPB, LRBA, GPSM2

Decreased expression (250):
AQP3, CA2, MYBPC1, FABP7, C3, ATF3, DLK1, CASP10, ANXA1, SLPI, MFAP5, S100A9, GAPDH, EIF5A, ISG20, IFI27, FABP5, CHEK2, PADI2, SLN, ABCA8, LTF, IFI16, TNNC1, FXYD3,
HOPX, GAS1, SSPN, CRYAB, S100A7, SLC2A5, SCGB2A2, GABRP, KRT13, PDE4B, CLCA4, ABLIM1, IKBKE, PEG3, CSTA, SERPINA3, AK4, EEF1A2, CXCL12, MB, SELENOW, SLC16A1, SCGB2A1, NIBAN1, SPARCL1,
IL32, CD52, SCGB1D2, MX1, THBS2, RSAD2, ABCG2, CCL20, ESR1, LY6D, MAP3K7CL, RSL1D1, DOK5, RGCC, IFIT3, MYO1C, ITM2C, EFNA1, CTSS, KRT15, CD59, RBMS1, STOM, ECM2, COX6B1,
EGR2, ISG15, MYL1, KLHL41, DSG3, LYPD3, ACTA1, FABP4, MEN1, IFIT1, EDN3, HPGD, GYPC, CLIC5, TEX10, MYOZ2, HERC5, EPYC, DNTT, SPRR3, OAS2, GCH1, OASL, OXTR, TSPAN13,
DNAJA3, MBD1, FOSL2, CRABP1, OAS1, CSRP3, KRT5, PI3, SMPX, S100A14, ARNT2, CARHSP1, CLU, H1-2, LGALS3BP, TNFSF10, MED6, DDX21, CA3, DAXX, TCIM, PKP1, TNFAIP6, CREM, VNN1,
TOR1A, MYOT, TRAF3IP2, OPTN, MSR1, DHRS2, MYL2, LINC00623, MSLN, SNHG32, CYB5R2, LGALS13, SERPINB8, RPS14P3, SLC1A1, ENPEP, RETREG1, RNF125, CYP4B1, ZFP36L2, XIC, FMOD, YIPF6, STATH, OLFML3,
MCL1, KLF4, LDB3, MUC5B, RBKS, EGR3, HSBP1, KMO, MT1HL1, SERPINB1, RPP38, ADH1B, CLTB, MYOM2, ORC1, BBOX1, MYH2, GMFG, TTN, CIAO2B, CNOT4, GPR65, TNNI2, KRT6A, TFAP2C,
GAP43, DUSP11, BAALC, JMJD6, COX4I1, SPRR1B, RBM34, TMEM45A, RRAD, DMD, ETHE1, BHLHE41, ADM, ADAMTS5, NPY1R, RTN2, LMCD1, SYNGR3, CEACAM1, CRIP1, CYTL1, EMP1, PLA2G4C, LRRN3, MYL11,
S100A8, ASS1, GIMAP4, PRDX6, PMP2, MAP1LC3B, PPIF, PLAUR, IFI6, EN1, BMP7, UGT2A3, BEX4, AQP1, DRC9, SMAGP, C1S, ACKR4, HBB, TPM3, TMEM140, MAGED2, PLIN3, AKR1B10, ALDH5A1,
TRIM36, ADGRG2, TNNC2, OPHN1, TANK, POU4F1, PPP1R3C, SP110, PRKCQ, ERP44, MAL, CHI3L2, KRT14, HBD, OSGIN2, FCGBP, UFC1, SLC39A14, DCN, OGFOD1, DYRK4, GPRC5A, TPD52L1, FGF13, CDC123

Gene list: RSC1A1
regulatory solute carrier protein, family 1, member 1.  (NCBI Entrez Gene Database, 6248)
Link: https://ncbi.nlm.nih.gov/gene/6248
